Organism: Mus musculus (genes given as human orthologs)
Source: ChEA3 benchmark signatures
Content: genes that go up after a single transcription factor is knocked out, knocked down or overexpressed (GEO study)

Genes (352):
DUSP5 METTL9 SACM1L FNIP1 NEDD8 LBR RHOB WDR82 SINHCAF HAT1 TCEA1 HNRNPH2 GNL3 CD34 SNX5 COQ10B ATP5MC3 PPP1CB FOSL2 RPIA MAT2A VLDLR TMEM170B LYRM4 MARCKSL1
BCL2L11 ARRDC3 EEIG2 COPS2 CBFB GABPB1 ZFAND6 NR4A3 RNF111 SEMA4D DNAJB11 ATP5MK FOS NPM1 FLI1 ANP32E CWC15 CHMP1B CIAO2A DDX3X RPLP0 HK2 LGALS1 ANKRD13A PSMA2
IFRD1 FEM1C HSPE1 CCT8 RABGEF1 NR4A1 CASP7 SLC22A3 PMAIP1 SPCS3 CGGBP1 HNRNPH1 GSR RASGEF1B ZFP36L1 RBM3 HINT1 RPL6 CSDE1 TUBA1A MAPK6 HMGB2 PDHA1 ABRACL MIDN
RAB18 GPBP1L1 CBX3 BCL10 PTP4A2 ATP6AP2 MED7 ATP6V0E1 RPS9 MACROH2A2 IKZF1 UBE2D3 B4GALT5 TENT4B CD83 CMPK1 RPS3 PGAM1 TSHZ3 SGK1 KLF6 CDK6 SF3B1 PBDC1 JUN
PSAT1 RPL9 TES MTM1 THBD PTBP3 S100A11 STT3B ADGRL4 GNA13 MS4A3 SHCBP1 CCNT1 SUZ12 NFKBIA CCDC43 RSL24D1 SNRPE CD48 FBXL14 CXCL2 KLHL9 HCCS LARP4 S100A9
PSMA5 TRIM25 ZFP36 PSMA4 SUCO SNHG1 HMGB1 TFDP1 RPS15 MZT1 SEC61G ERH RC3H1 TMSB10 EIF4A1 ZBTB11 IRF1 SLC30A5 CDK8 HILPDA SMIM3 PTMA IL10 MDH1 SSR3
SET CYB5A DHX15 GTF2A2 PCNA SRSF6 PTP4A1 LAPTM4A MPO CD69 ATP5F1E SLC71A2 HNRNPF NFKBIZ SRP9 NKG7 IVNS1ABP PSIP1 EIF2S1 UBE2G1 PRELID3B CD44 PLAC8 ETFRF1 BIRC5
CCNL1 COX4I1 DNTT MICU2 MEX3C MAP3K1 PCNP UBE2C PPP1R12A TDG RAP1B PFAS SIK1 CSGALNACT2 VBP1 ATF3 QRICH1 TM9SF3 AMD1 PRIM1 ETV6 PTGS2 RPL17 DPYSL2 SYNCRIP
INSIG1 ZBTB18 OSBPL8 ZFP36L2 SMS ERRFI1 CST7 PET100 KBTBD2 CYTIP HAUS3 CXCR4 FOSB DEK ROCK1 OXSR1 TAB3 DKC1 AHCY CNOT6L TMA7 SAR1B DDX4 ASF1B DDX5
ARCN1 BTF3 LNPEP SNRPG PSMB7 GNG10 BRD9 SUMO1 YWHAZ U2SURP TMX3 UQCRH UQCRB CKS1B CANX ABHD17B NT5DC1 NUP58 PLEK CEP20 TSC22D1 CTSS MRPL24 CD53 RAB8B
AIMP1 NAP1L1 FOXO3 H3-3A NPLOC4 PSMA7 PF4 SKIL JCHAIN TMED7 BTG1 SEC11C GHITM ARFIP1 CAPZA1 SH3BGRL RBMS1 PTGES3 SMG7 TOR1AIP1 CLIC4 DHCR7 TMX1 TAF5 TMSB4X
CDC42 DDIT4 MALT1 CAMP RLIM THBS1 CTSG IDH1 HNRNPC CDK17 ACTR3 GAR1 ACTR2 VPS26A DENND4A ATP5F1B NUCKS1 ERBIN RBM39 CHSY1 RPLP1 MACROH2A1 S100A8 CTPS1 DDX21
ELOVL5 TIAL1 JMJD1C NAA50 RNF38 PSMD6 MAGOH XPO1 TMEM87A MORF4L2 ATP11B BEND3 PPIP5K2 BHLHE40 SEPTIN7 LRRC40 HPRT1 ARPC3 PFDN5 AHNAK ECT2 EIF1AX LSM3 TCP1 PSMD14
RAP2C RPL22L1 BIRC3 PIK3R1 EIF1 VMP1 ANP32B EEF1AKMT2 UBC MCL1 XIST DCAF13 RGS1 SLC2A3 CETN3 PRMT5 TYMS FAM107B GPR171 CCT6A H3-3B LMNA PRC1 FABP5 ZBTB6
SUB1 ATF1

Experiment: FOXO1 KD MOUSE GSE6623 CREEDSID GENE 504 UP
